Gene set: Irf5 Irf3 Plasmacytoid Dendritic GSE108526 4
Species: Homo sapiens
Database: Enrichr library RNAseq Automatic GEO Signatures Human
Study: GSE108526
Set type: genes differentially expressed between conditions of a GEO RNA-seq study

Up-regulated or higher (250):
ANXA1, PTPRO, FGL2, SYNE2, XRN1, CERKL, ZNF366, IRF9, DYNC1H1, MOB3A, PPM1K, KIF1B, GCNT1, UBE2L6, STAT1, CD83, NCF2, SRGAP2, IFITM1, REL, IFI44L, IFI16, SECISBP2L, HIVEP1, NUAK1,
IKZF2, SLFN5, PEAK1, UVRAG, ECM1, IFI44, GMPR, WDFY3, IL23A, HOOK3, ADM, CTTNBP2NL, CYRIA, ICAM1, CXCR2P1, SP110, IFI35, BCL11A, SERPINB1, BBX, RNF213, FRYL, IL10RA, ENO2, RUBCN,
RAB29, HPS5, STAT2, PECAM1, EIF2AK4, CEP350, ITPR1, CD36, MFN1, CD244, TMCC3, CASP10, ANKIB1, RAB8B, YEATS2, AFG2B, EIF2AK2, SMAD3, IFI6, FRK, KMT2C, VGLL4, C3AR1, PLEKHA2, ESYT1,
MDN1, FYB1, NFAT5, PDE4DIP, ISG20, ST8SIA4, OAS2, PARP9, BMF, ANXA2, DMXL1, TJP2, DENND5A, OPTN, CD68, DHX58, MYOF, CHODL, TAB2, NBPF10, CTNND1, TP63, UBR2, RSPH3, LGALS3,
MSN, TRIM22, CTSS, VCL, VIM, NKG7, ATP6V1H, RP11-61L23.2, CCSER2, HERC5, ITGA4, CH17-472G23.4, MR1, OAS3, CDH1, SAT1, BHLHE40, LIMA1, MYLIP, HLA-DRA, FCGR1A, MGST3, RXFP1, PTPRJ, BMPR2,
NBPF14, PLSCR1, CTNNA1, BIRC3, CX3CR1, CLEC7A, EPSTI1, LAP3, STAP1, A2M, XAF1, CD69, DDIT4, LGALS9, IFITM2, IFITM3, CCR1, PARP14, RBM43, TRIM5, VDR, CD55, HLA-DRB1, STAT3, TRANK1,
PHF11, DOCK10, OAS1, ITGA5, ARRDC3, CCR7, UBR5, NIBAN1, TCAF2, FOSL2, SP140, ETV6, HSH2D, ANTXR2, GAS7, ISG15, SBF2, CFLAR, AXL, DOCK8, IFIH1, UBA7, BLTP1, CTBS, APOL1,
CYLD, LPP, LGALS1, LMLN, ZC3H6, NOTCH2, SLAMF7, MX2, GALM, PAX5, RIPOR2, NF1, STAMBPL1, RGS1, LAG3, HERPUD2, JMJD1C, TRIM69, BTG2, DPP4, HLA-E, UBR4, ROBO1, MASTL, FCGBP,
RELB, PTPRC, GIMAP2, HAVCR2, BIRC6, SLC8A1, SAMD9L, TRAF1, SNX20, GNS, SGCE, PKIB, MACF1, PFKFB3, PDGFB, ARHGAP18, FILIP1L, RASGRP3, TBX19, S100A6, AKAP13, USP18, NCOA3, RCBTB2, IGF2R,
DDX60, HESX1, CDKN1A, USP9X, CHMP5, SNX2, PSMB9, TMBIM1, SP100, STS, SIPA1L1, EMP1, S100A10, DAPP1, RGCC, CYTIP, SAMD9, B2M, EVI2A, TRIM34, AHNAK, IL4I1, ZSWIM4, MX1, SHISA5

Down-regulated or lower (250):
AAMP, ABCB6, ACAD9, ACP5, ACTN1, ADAM22, ADCY9, ADGRA3, ADGRE2, ADGRG5, AGAP3, AKAP1, ALDH5A1, ALG3, ALKBH2, ALOX15, ANKRD35, ANO4, APEH, ARMC6, ARRDC4, ASRGL1, ATG101, ATP13A2, ATP1A3,
AVEN, B3GALT6, B4GALT2, BAX, BCS1L, BDH1, BNIP3P41, BOP1, C17orf107, C19orf48P, CA8, CALR, CBX2, CCDC142, CCL2, CD320, CDCA7, CDH24, CDK4, CENPM, CENPT, CERK, CHAF1A, CHID1, CISD3,
CLPTM1L, CMKLR1, CNNM3, CPSF4, CRIM1, CSKMT, CTPS1, CYBB, DBN1, DCAF4, DHFR, DPH2, DUS3L, DYRK3, ECE2, EHD1, ELP5, ENDOG, ENHO, EPAS1, ERGIC1, EXO1, EXOSC2, FBXL6, FCER2,
FCRL4, FDXR, FEN1, FKBP4, FOXRED2, FPGS, FTH1, GABARAPL1, GAS1, GBGT1, GCDH, GFOD2, GINS3, GIT1, GLYR1, GOLGA8N, GPD1L, GRIN2B, HHIP, HNRNPA0, HPD, HPDL, HYOU1, IFRD2, IGLC1,
IGLC2, IGLL1, IGLL5, IMPDH1, INSM1, IPO4, IRAK1, ITGAM, IVD, JMJD4, JPT2, KATNB1, KBTBD6, KCNJ12, KCTD5, KIF21B, KLHL21, KLHL33, LEF1, LINC02693, LPCAT1, LRRC14, LTB, MAFG, MANEAL,
MANF, MAT2A, MAZ, MCAT, MCM2, MDFI, MED22, MEPCE, MFNG, MLST8, MRI1, MRPL12, MRPS34, MRPS7, MSTO1, MTSS2, MYDGF, NAA10, NAT9, NCF1B, NCF1C, NHERF1, NLE1, NLN, NOB1,
NOP14, NPM3, NPTXR, NT5DC2, NUDT17, OCA2, ORC6, OSGIN1, PAGR1, PARM1, PEX10, PFAS, PHB1, PIR, PITHD1, PLD4, PLVAP, PMVK, POC1A, POLR1E, POLR1G, POLR3E, PPP1R14C, PRKAR1B, PRKCB,
PROB1, PRR5L, PTPN7, PYCR1, RAB15, RAD51D, RASGRP2, RBFA, RCC2, RECQL4, RELN, RFLNB, RHOBTB2, RIOX2, RNASEH2C, RRP7BP, SAC3D1, SCLY, SEMA3G, SEMA4C, SEMA6D, SFXN2, SFXN4, SHD, SHISA3,
SHMT2, SLC25A10, SLC29A1, SLC39A14, SLC7A6, SLFN11, SMARCB1, SMPD3, SMYD2, SORD, SPATA13, SPATA33, SQSTM1, SRM, SRSF6, SRSF7, ST8SIA1, STRA13, SYS1, TBC1D13, TESC, TFCP2L1, THOC6, TM2D3, TMEM221,
TMEM25, TOE1, TRIM27, TRIM28, TRIM65, TRMT2A, TSPAN15, TTC24, TTLL12, TUBA4A, TXNRD1, U2AF2, UBE2G2, UHRF1, UNG, VARS2, VAV2, VPREB1, WDR46, WDR77, XRCC3, XXYLT1, XYLB, ZBTB9, ZMYND19
